Set: H-7-5936
Species: Homo sapiens
Database: Harmonizome dataset CMAP Signatures of Differentially Expressed Genes for Small Molecules
Set type: small molecule perturbation
Association: gene-small molecule associations by differential expression of gene following small molecule perturbation
Measurement: gene expression by microarray

Increased expression (100):
- PRKAR2A (protein kinase cAMP-dependent type II regulatory subunit alpha)
- AGAP2 (ArfGAP with GTPase domain, ankyrin repeat and PH domain 2)
- DBNDD1 (dysbindin domain containing 1)
- TMED2 (transmembrane p24 trafficking protein 2)
- NPRL3 (NPR3 like, GATOR1 complex subunit)
- TCP11L1 (t-complex 11 like 1)
- SFTPB (surfactant protein B)
- EXOC7 (exocyst complex component 7)
- CD80 (CD80 molecule)
- SIRT3 (sirtuin 3)
- HIGD2A (HIG1 hypoxia inducible domain family member 2A)
- PLEKHB1 (pleckstrin homology domain containing B1)
- MAPK14 (mitogen-activated protein kinase 14)
- DNAJC4 (DnaJ heat shock protein family (Hsp40) member C4)
- PLA2G6 (phospholipase A2 group VI)
- NRSN2 (neurensin 2)
- RPS2 (ribosomal protein S2)
- FGF2 (fibroblast growth factor 2)
- NAPA (NSF attachment protein alpha)
- RETREG1 (reticulophagy regulator 1)
- PDLIM5 (PDZ and LIM domain 5)
- YIPF5 (Yip1 domain family member 5)
- ADAM22 (ADAM metallopeptidase domain 22)
- COMT (catechol-O-methyltransferase)
- MYL4 (myosin light chain 4)
- KIR3DX1 (killer cell immunoglobulin like receptor, three Ig domains X1 (pseudogene))
- ADAM10 (ADAM metallopeptidase domain 10)
- SS18 (SS18 subunit of BAF chromatin remodeling complex)
- PLP2 (proteolipid protein 2)
- B9D1 (B9 domain containing 1)
- RRM1 (ribonucleotide reductase catalytic subunit M1)
- ADAM8 (ADAM metallopeptidase domain 8)
- RNF126P1 (ring finger protein 126 pseudogene 1)
- S100A13 (S100 calcium binding protein A13)
- PDE10A (phosphodiesterase 10A)
- ARHGDIA (Rho GDP dissociation inhibitor alpha)
- DVL3 (dishevelled segment polarity protein 3)
- EIF5A (eukaryotic translation initiation factor 5A)
- TCL6 (T cell leukemia/lymphoma 6)
- AQP3 (aquaporin 3 (Gill blood group))
- G6PC3 (glucose-6-phosphatase catalytic subunit 3)
- HES2 (hes family bHLH transcription factor 2)
- HERC3 (HECT and RLD domain containing E3 ubiquitin protein ligase 3)
- HSPB6 (heat shock protein family B (small) member 6)
- H2AC13 (H2A clustered histone 13)
- TOR1AIP1 (torsin 1A interacting protein 1)
- ABCA7 (ATP binding cassette subfamily A member 7)
- CA5BP1 (carbonic anhydrase 5B pseudogene 1)
- PDCD2 (programmed cell death 2)
- ALS2CL (ALS2 C-terminal like)
- TMPRSS6 (transmembrane serine protease 6)
- ACOT7 (acyl-CoA thioesterase 7)
- RHOC (ras homolog family member C)
- GNG4 (G protein subunit gamma 4)
- NADK (NAD kinase)
- PCSK6 (proprotein convertase subtilisin/kexin type 6)
- BAAT (bile acid-CoA:amino acid N-acyltransferase)
- POLR2E (RNA polymerase II, I and III subunit E)
- NXPH4 (neurexophilin 4)
- CYB561 (cytochrome b561)
- MAP2K2 (mitogen-activated protein kinase kinase 2)
- PSMB2 (proteasome 20S subunit beta 2)
- INHA (inhibin subunit alpha)
- RNF5 (ring finger protein 5)
- KHSRP (KH-type splicing regulatory protein)
- ARVCF (ARVCF delta catenin family member)
- ITGB3 (integrin subunit beta 3)
- ALOX15 (arachidonate 15-lipoxygenase)
- SPINK1 (serine peptidase inhibitor Kazal type 1)
- SCARB1 (scavenger receptor class B member 1)
- LTC4S (leukotriene C4 synthase)
- NR2F1 (nuclear receptor subfamily 2 group F member 1)
- DEAF1 (DEAF1 transcription factor)
- ADAM12 (ADAM metallopeptidase domain 12)
- DMPK (DM1 protein kinase)
- IFITM1 (interferon induced transmembrane protein 1)
- HMGA1 (high mobility group AT-hook 1)
- PLAT (plasminogen activator, tissue type)
- GAPDH (glyceraldehyde-3-phosphate dehydrogenase)
- TRDMT1 (tRNA aspartic acid methyltransferase 1)
- GJA8 (gap junction protein alpha 8)
- TRMT9B (tRNA methyltransferase 9B (putative))
- PSENEN (presenilin enhancer, gamma-secretase subunit)
- DCN (decorin)
- PARP3 (poly(ADP-ribose) polymerase family member 3)
- ERG28 (ergosterol biosynthesis 28 homolog)
- SYNPO (synaptopodin)
- ACTB (actin beta)
- PDLIM7 (PDZ and LIM domain 7)
- DDA1 (DET1 and DDB1 associated 1)
- GAMT (guanidinoacetate N-methyltransferase)
- LMNA (lamin A/C)
- R3HDM4 (R3H domain containing 4)
- LDLRAD4 (low density lipoprotein receptor class A domain containing 4)
- FKBP1A (FKBP prolyl isomerase 1A)
- ENO1 (enolase 1)
- FSCN1 (fascin actin-bundling protein 1)
- SIGLEC8 (sialic acid binding Ig like lectin 8)
- MPDU1 (mannose-P-dolichol utilization defect 1)
- PRB1 (proline rich protein BstNI subfamily 1)

Decreased expression (100):
TRIB1, KLHL21, ZNF84, TBCC, ARL4A, OSR2, ZNF217, GCC1, ASTE1, TGIF1, ZBTB24, MPHOSPH10, IRX5, RIPK4, AEN, PPAN, DNAAF2, ZBTB3, SLC30A1, BRINP3, ADNP, HJURP, HILPDA, MSL2, MYC,
ZC3H4, RND3, NXT1, EFNA4, BCL10, GPATCH1, CCNL1, CLK1, ZCCHC8, LEMD3, IER2, TSKU, CHD1, RHOB, TRIM32, ZNF14, AMOTL2, TIPARP, HAUS3, EIF2AK3, MORC3, HIVEP1, SEMA4C, RNF113A, HPS6,
SALL2, FADD, PLK2, EFNA1, E2F6, PPP1R10, ZNF443, TOPORS, JMJD1C, IER5, CDKN1B, RPP38, ZBED5, SLC38A2, ZNF165, TYW2, AMIGO2, RNF139, RDH14, CSTF1, PLEKHF2, RIOX1, RBM7, TSC22D1, SMG8,
MAD2L1BP, PRR15L, RSBN1, FBXO5, PNRC1, YRDC, CASP8AP2, RGS16, CLK4, BRPF1, TOB1, BAMBI, CLP1, CENPC, ZNF274, ZNF7, FANCF, ID3, METTL18, CEBPB, ZFP36, KIAA0232, EGR3, DKK1, DDIT4
